Organism: Homo sapiens
Source: Enrichr library Gene Perturbations from GEO
Set type: genes differentially expressed after knockdown, knockout, mutation or overexpression of the named gene
Resource: http://www.ncbi.nlm.nih.gov/geo/

Up-regulated or higher (396):
ABCC1, ABL2, ACKR3, ADAMTS9, ADM, ADRB2, AFF3, AGO2, AMOTL2, AMPD3, APOBEC3B, APOL3, ARHGEF2, ARID1A, ARL14, ASAP1, ATF3, ATXN2, ATXN2L, AURKB, AUTS2, B4GALT5, BACH1, BAZ1A, BBC3,
BCL2A1, BCL3, BCL6, BCOR, BDKRB1, BDKRB2, BHLHE40, BHLHE41, BICRA, BIRC2, BIRC3, BMP2, BTG2, C1QTNF1, CACNA1B, CAPN15, CCDC81, CCL2, CCL20, CCL5, CCL7, CCN1, CCN2, CCNL1, CD44,
CD69, CD83, CDC42BPB, CDC42EP1, CDC42EP2, CDC42EP3, CDKN2B, CEBPB, CEBPD, CENPE, CFAP44, CFB, CFLAR, CGA, CHAC1, CHST2, CIC, CIT, CLCF1, CLDN1, CLEC2D, CLIP3, CLK1, CLK4, CLUHP3,
CNOT3, COL4A2, COL6A2, COL7A1, COL8A1, CSF1, CSF2, CSF3, CXCL1, CXCL10, CXCL2, CXCL3, CXCL5, CXCL6, CXCL8, CYP26B1, CYP27B1, CYP7A1, DDIT4, DEPP1, DGLUCY, DNAJB4, DRAM1, DUSP1, DUSP10,
DUSP2, DUSP5, DUSP6, DUSP8, EBLN2, ECM1, EDN1, EFNA1, EGF, EGOT, EGR1, EGR2, EGR3, EGR4, EHD1, ELF3, EMILIN1, EP400, EPHA2, EREG, ETS1, ETS2, F3, FABP4, FGF2,
FGF5, FILIP1L, FJX1, FOS, FOSB, FOSL1, FOSL2, FOXC2, FZD8, GABARAPL1, GADD45A, GADD45B, GBP1, GBP2, GCH1, GDF15, GEM, GOLGA8B, GRAMD2B, GRB14, GSE1, HAS1, HBEGF, HES1, HIVEP1,
HS3ST3A1, HSPA1A, HSPG2, ICAM1, ICAM4, IER2, IER3, IER5, IFI44L, IFNGR1, IFNGR2, IGFBP2, IL1A, IL1B, IL23A, IL24, IL32, IL6, IL7, ING1, INHBA, INPP5E, INSIG1, IRF1, IRGQ,
IRS2, IRX5, ITPKC, JAG1, JUN, JUNB, JUND, KBTBD2, KCNA3, KCNJ2, KCTD13, KDM2A, KDM6B, KIF13A, KIF20B, KLF10, KLF11, KLF2, KLF3, KLF5, KLF6, KLF7, KLF9, LAMA5, LDLR,
LIF, LINC00342, LINC00597, LOC100420758, LOC100506076, LRP1, LTB, MACF1, MAFB, MAFF, MAFG, MAP1S, MAP2K3, MAP3K8, MAP7D1, MAVS, MCL1, MDC1, MED15, MFSD12, MICAL3, MREG, MSC, MSX1, MSX2,
MXD1, MYBL1, MYO1D, NAB1, NACAD, NAMPT, NAV3, NCAPG, NCAPH, NEAT1, NEDD9, NFATC4, NFIL3, NFKB1, NFKB2, NFKBIA, NFKBIE, NGF, NINJ1, NKX3-1, NLRP3, NOCT, NOTCH2NLA, NPIPB5, NPPB,
NR2C2, NR4A2, NR4A3, NUAK2, OLFML2B, OLR1, OXTR, PDE4B, PDGFB, PDPN, PER1, PFKFB3, PHACTR4, PHC2, PHLDA1, PIEZO1, PIM1, PKD1P1, PKP2, PLA2G4C, PLAU, PLEC, PLEKHA4, PLK2, PLK3,
PLXNA3, PMAIP1, PNRC1, POLD1, POM121C, PPIF, PPP1R10, PPP1R13L, PPP1R15A, PPP2R3B, PPRC1, PRDM1, PRKCZ, PRRC2A, PSG7, PSPN, PTGER4, PTGES, PTGS2, PTPN20, PTX3, RARRES1, RCAN1, REG1B, REL,
RELB, RELN, RERE, RHOB, RIPK2, RIPOR1, RND3, RNF19B, RNF44, ROR2, RPGR, RPRD2, RRAD, RUSC2, S100A3, SDC4, SELE, SERPINA3, SERPINB2, SERPINB8, SERPING1, SERTAD2, SGK1, SIK1, SIN3B,
SIRT1, SKA1, SLC12A7, SLC19A2, SLC25A37, SLC2A6, SLC31A2, SLC39A14, SNAI2, SOCS2, SOCS3, SOD2, SORBS3, SOX17, SOX5P1, SOX9, SPATA2, SPRY2, SPRY4, SPSB1, STAT5A, STX11, SUSD6, TACC3, TAPBP,
TCF7L1, TCIM, TENM4, TENT4A, TFAP2A, TGIF1, TICAM1, TMEM120B, TNC, TNF, TNFAIP2, TNFAIP3, TNFAIP6, TNFAIP8, TNFRSF11B, TNFRSF9, TNFSF15, TNFSF18, TNFSF4, TNFSF9, TNIP1, TNIP3, TRAF1, TRAF4, TRIB1,
TUBGCP3, TWIST1, UGCG, UGT1A8, VCAM1, VEGFA, WDR47, WTAP, XBP1, YRDC, ZBTB10, ZBTB5, ZC3H12A, ZFHX3, ZFP36, ZFP36L1, ZFP36L2, ZMIZ1, ZNF267, ZP3, ZYX

Down-regulated or lower (204):
ZNF606, SCRG1, ZNF34, MCTP2, GUSBP3, CACNA2D3, RNF113A, ZNF675, IL6ST, DCAF17, LOC100507328, HAND2, OGN, PTER, ZNHIT2, TMEM260, TNNI2, RBBP5, TMEM258, ZNF329, FICD, SEPHS2, NEUROD6, GPRC5C, ZNF184,
PUS7L, GPR21, F2RL1, PSENEN, SREK1IP1, CLP1, PPP1R3D, C3AR1, ASTE1, BRF2, MED18, TENT5A, NFAT5, ICAM3, GDPD2, DACT1, KCTD12, ZKSCAN7, LOC100272216, SLC25A36, GAS1, SETP4, TXNIP, KCNE4, ZKSCAN4,
EDNRA, STK16, TMEM223, PLEKHF2, TAF13, LIAS, AADAC, BBS7, ZNF304, CST6, SLCO2A1, GJB4, FKBP14, CA2, COX5B, ZBTB24, NAP1L3, RSBN1, ZNF132, SURF1, IFT70A, MGP, SNRPN, MOS, LOC100287515,
FADD, OXSM, RDH8, GTPBP8, FRAT2, SIKE1, ST8SIA4, CHRNA9, TEAD1, ZNF480, ZNF107, GPR52, RGS2, LMO2, MYLIP, HEY2, ZNF14, ZNF510, ZNF227, IFI6, CNR2, CTRB2, HILPDA, GEMIN6, GOLIM4,
NPM3, FGG, AUNIP, COX20, WDCP, DNAJC3, ZNF112, ZNF16, PPP3R1, TWNK, AP3M2, ZNF180, MACIR, GNG3, LUZP2, FRAT1, CTSZ, ITGAM, SNHG3, RASSF2, PEX26, HOXB8, GLB1L2, TP53TG1, THUMPD2,
OBI1, ZNF625, CYP1B1, SPRY1, AP1S1, COA7, GUCY1A1, TMEM177, TSC22D3, CXCL9, DCAF16, NUCKS1, FKBP10, ADGRV1, MLC1, ZBED5, SEC14L5, ZNF652, COMMD8, FASTKD3, TRIM52, OR12D3, PCTP, CRIPT, GPRC5D,
LONRF3, LCT, TAF15, PPP1R3C, PEX12, NXPE3, GATC, KLHL28, H2AC7, WDR5B, ZNF10, SSBP1, GGTLC1, SLC35F2, PDK4, RPUSD2, ID1, ING2, GTF2H3, ARL4A, ZNF419, ESRRB, APH1A, HMOX1, ZNF253,
ZNF93, PLAG1, RASL12, PRKAB2, ANGPTL7, ANKRD49, FKBPL, AMFR, ERCC4, BOLA2B, NDUFB2, SLC39A7, GTF2H2B, MAB21L1, HLA-DMA, ZFYVE9, PTCD2, CKMT2, IMP3, NAA15, PRDM12, SLC67A2, FPGT, CASP2, PDE7B,
METTL18, COXFA4L2, CD48, TIMM8B

Gene list: IL1B Challenge human GSE26315 sample 3057
Study: GSE26315
